ONX 0914
Homo sapiens, Harmonizome dataset DeepCoverMOA Drug Mechanisms of Action

Link: https://pubchem.ncbi.nlm.nih.gov/compound/23642227
Set type: drug perturbation
Association: gene-small molecule associations by differential expression of gene following small molecule perturbation
Measurement: protein expression by mass spectrometry

High expression (100):
ZFAND2A, DDIT4, PPP1R15A, OSGIN1, MIDN, PLK2, HERPUD1, NR4A1, ETS1, ATF3, JUN, AZIN1, NFE2L2, SESN2, RND3, HIF1A, DUSP5, PIM1, SERPINE1, CREB3L2, PIM3, MDM2, NFE2L1, TRIB3, MYC,
MAGEA2, DUSP6, MAGEA6, HMOX1, LAMB3, IP6K2, BHLHE40, AKIRIN2, HSPA6, AMOTL2, CDC6, KLF5, DNAJB9, NR4A2, TRIB1, STC2, MARCHF7, CLU, BAHCC1, LAMC2, PHLDA3, AEN, AMOT, ABCA13, KLHL21,
CDKN1A, TNFRSF10B, MCL1, CCND1, CLK1, MORF4L2, CPA4, IFRD1, TNFRSF10D, STK17A, BAG3, TNFAIP1, BLZF1, HMGCR, HSPA1A, ZFAND5, CYP4F11, HAPSTR1, ALOXE3, MORC4, TENT5A, TSPYL2, TMBIM6, GMDS, HIPK3,
CDT1, PLAUR, HIPK1, SREBF1, BRF2, SYTL3, IFFO2, IFFO1, CHRNA5, NFE2L3, UPP1, ABHD3, ZNF451, EMC4, ATG101, LMCD1, PJA1, KLHL24, OSER1, HBB, BTG3, WSB1, PTGS1, RNF111, CCN2

Low expression (99):
PCLO SDC1 MT2A RTN4R SLC25A28 PROCR PIP4P2 ERVMER34-1 RGN DNAJC15 LTN1 SORT1 HNRNPA1 GLG1 CERCAM LPIN3 SEMA6B SP100 BCAM H2AC21 MDK ONECUT3 PDSS1 FURIN ENO1
RNF17 SDC4 RFLNB NCBP2AS2 CRIP1 LIPA MAN1B1 NDUFA3 TMEM51 DNAH5 TMEM179B ASIC1 ARG2 MRPL34 MT1E MBP MSRB2 SPINT1 CHST14 SLC12A4 SEMA4D SLC25A16 SMIM12 LRP5 MTERF3
GPC1 SDHAF3 COMMD3-BMI1 SORL1 MARCKS SEZ6L2 CHCHD2P9 AKAP11 NDUFB11 TGOLN2 LTBP1 CCDC170 GLI2 PTMA UQCC6 MIMS2 SIRPA GPC4 LGALS3BP ANP32E LRP4 RPLP1 GLCE ZDHHC17 ADGRF1
STMN3 ANTKMT COX5A ELAC1 PNKD CD109 HINT1 FAM3C TUSC2 TIMM23 QSOX2 FDX1 NEO1 NDUFA2 JAG2 TYSND1 MBLAC2 CLEC16A GOLM2 LRP11 CEBPZOS GOLM1 GCAT NOVA2
